Set: LJP006 BT20 3H-CGP-60474-10
Species: Homo sapiens
Database: Enrichr library LINCS L1000 Chem Pert
Set type: genes differentially expressed after treatment with a drug or compound
Resource: https://clue.io/

Up-regulated or higher (18):
- FBXO2 (F-box protein 2)
- C7 (complement C7)
- RHOBTB3 (Rho related BTB domain containing 3)
- KCNMA1 (potassium calcium-activated channel subfamily M alpha 1)
- SCG5 (secretogranin V)
- FLRT2 (fibronectin leucine rich transmembrane protein 2)
- ALOX5AP (arachidonate 5-lipoxygenase activating protein)
- COL16A1 (collagen type XVI alpha 1 chain)
- G0S2 (G0/G1 switch 2)
- APBB2 (amyloid beta precursor protein binding family B member 2)
- PEG10 (paternally expressed 10)
- CDC42EP3 (CDC42 effector protein 3)
- TRAF5 (TNF receptor associated factor 5)
- COL9A3 (collagen type IX alpha 3 chain)
- LCN2 (lipocalin 2)
- CHGB (chromogranin B)
- CLEC2B (C-type lectin domain family 2 member B)
- IFT57 (intraflagellar transport 57)

Down-regulated or lower (48):
APOLD1, BASP1, BHLHE40, BTG2, CCN2, CD55, CDC25A, CDKN1B, CEBPD, CNOT4, DDIT4, DUSP5, FABP5, FOSL1, GADD45B, GDF15, HMOX1, IER2, IRX5, JUNB, KRT6B, LYPD3, MAFF, MAT2A, MYC,
NELL2, NFKBIA, NPY1R, NR4A3, NRIP1, POSTN, PPFIBP2, RETREG1, S100A7, SATB1, SERPINB9, SIK1, SLC30A1, SMAD7, SPRR2B, SRGN, SRSF6, TIPARP, TSPAN4, UGCG, WEE1, ZBTB18, ZFP36
